# Ferrocene-330 mg/kg in CMC-Rat-Kidney-3d

Organism: Rattus norvegicus
Source: Enrichr library DrugMatrix
Set type: genes differentially expressed in rat or human cells and tissues after a compound
Resource: https://ntp.niehs.nih.gov/drugmatrix/

Up-regulated or higher (281):
Phb2 Mrps18b Fh Hnrnpm Cryab Snn Tsen34 Mif Slc3a2 Dcn G6pd Umod Timm13 Acads Rnps1 Pfdn2 Ak3 Nob1 Mtarc2 Ciapin1 Hmox1 Adh1c Lsm14a Sulf2 Rai14
Rps3a Mecom RGD1564906 Folr1 Cs Arid2 Rnf181 Tmem252 Nr1d2 Id3 Arl6ip5 Rab11fip5 Ldhb Apoe Glyatl2 Nit1 Chdh Smagp Apoo Ephx1 G6pc1 Rtcb Akr7a3 Bri3 Srxn1
Eif5b-ps1 Gstt3 Plpbp Pyroxd2 Vnn1 Kmo Mgat4b Eif4a1 Ankrd37 Bag3 Eef1b2 Emc3 Rad23b Ivd Med1 Eci3 Snrpel1 Mrpl43 B3GNT1 Hadhb Hadh Pgrmc1 Tcp1 Rida Rbbp7
Psma2 Kti12 Ftcd Anp32a Slc27a2 Snx5 Gsr Glod5 Tomm22 Enpep Acadl Cyp2e1 Haao Gclm Sypl1 Dsp Csde1 Ndel1 Hao2 Uso1 Pcbp1 Abcb6 Gss Prodh1 Esd
Nr0b2 Cyb5a Cltc Nr1h4 Adora3 Mcrip2 Eif2s1 Hprt1 Coprs Sdhb Bcap31 Eif3h Fam120a Slc6a18 Ccnt2 Pnpla2 Retsat Rmnd5a Abcc2 Slc40a1 Fbxo9 Ehhadh Epcam Ppcs Kgd4
Hrg Slc20a1 Usp2 Slc48a1 Acox1 Abcc4 Slc3a1 Mpp1 Ugp2 Acaa2 Ptgds Fbxw5 Mgst1 Rfk Txnip Gdi2 LOC690109 Mapt Sdhd Nap1l1 Jade1 Fuca1 Mrps35 Hacl1 Ugdh
Wls Rps8 Txn1 Inhbe Zfx Etfb Chst10 Sdcbp Tmem134 Mrps7 Ptgr1 Tmem150a Nat8f3 Eif5 Tubb4b Gstm1 Gsta3 Akr1b15 Creg1 Tmed9 Pck1 Dab2ip Osgin1 Gars1 Eif3g Crat
Irak1 Pacsin2 Afg3l2 Psmd5 Ntmt1 Litaf Pxmp4 Bdh2 Sptbn1 UGT1A6 Ctsl Kcna2 Mgll Tmem205 Decr1 Rhoa Plpp3 Tor1aip1 Palm2akap2 Ogt Tgoln2 Gldc Mat2b Slc22a12 Odc1
Mgp Rere Bkgd Nqo1 Thnsl2 Slc38a3 Rnf19a LOC120102456 Adtrp Dgat2 Nus1 Aldh6a1 Ube2j2 Slc25a25 Tacr1 Napa Slc25a10 F3 Slc4a4 Tnfsf12 Acaa1b Rab5if Pccb Cisd3 Cpt1a
Dynll2 Pbld1 Sat2 Rps17 Tst Cops4 Rbm39 Mfn1 Glul Secisbp2l Churc1 Gpx2 Zbtb7a Sorbs1 Man2c1 Ptcd3 Prdx1 Larp4b Slc2a2 Tns1 G0s2 Haus7 Slc25a20 Etnk1 Ldhd
Papss2 Uqcrc2 Wsb2 Gstp1 Septin4 Ppp1cb Prelid1 Acadvl Commd5 C7h8orf82 Ip6k1 Banf1 Aifm1 Gclc Alad Rpl29 Selenbp1 Pold4 Cd63 Lyplal1 Pecr Tmem82 Nlgn2 Gnmt Pef1
Nipsnap1 Atp6v0b Rhoc Hspa8 Upb1

Down-regulated or lower (319):
Pabir1, Dio1, Btg2, Eln, Cx3cl1, Tmem80, Atf3, Inmt, Trappc2, Rin2, Gatm, Ivns1abp, Dohh, Thada, Slc22a1, LOC302085, Bmal1, Ndufa5, Mal2, Alas2, Idi1, Get4, Ywhah, S100a16, Slc16a1,
Zfp36, Cib1, Laptm4b, Sult1c2a, Canx, Ndufb8, Igfbp5, Plbd2, Klk1b3, Ndrg1, Ppp3ca, Acadm, Bckdk, Cyp4a8, Pfdn5, Psph, Map4k3, Cltrn, Cisd1, Ndufa10l1, Junb, Cdc50a, Rack1, Ranbp1, Cxcl10,
Nek7, Egf, Lrp2, Wfdc2, Pllp, Ier2, Klc1, Tyrobp, Dram2, Irf2bpl, Cuta, Mdh2, Cycs, Ppp2r5c, Dnajc15, Vdac2, Ddc, P4hb, Acsm2, Ypel3, Mrpl41, Atp5f1c, Lgals3bp, Slc66a2, Grem1,
Smad5, Dcxr, Tfrc, Prdx2, Pnrc1, Ssr2, Lactb2, Sod1, Jup, Micos10, Tubb5, Grn, Ndufb10, RGD1565157, Pgam1, Polr2f, Fth1, Cdo1, Proc, Slc45a3, Zfp36l1, Tff3, Atp5pb, Abhd14b, Mtmr11,
Ldha, Cyp2c11, Retreg1, Tmem50a, Immt, Ppa1, Gnb1, LOC100910973, Acy1, Pklr, Rpl10, Gng13, Lyz2, Gpx3, Slco1a1, Myadm, Ankmy2, Pdia3, Tnc, Pkig, Acta2, Tspan3, Flna, Ndufb11, Sephs1,
Fahd2a, Pitpnb, Hnmt, Ccn2, Cggbp1, Xpr1, Copb2, Kiaa1191, Rpl6, Atp5po, Tram1, Hpgd, Hspa5, Prc1, Crb3, Slc22a2, Dstn, Ccng1, Atp1b1, Skap2, Anpep, Sec11a, Use1, Gadd45a, Selenof,
Sostdc1, Tpt1, Rps6, Trim35, Lrpap1, Degs1, Slc25a30, Hbs1l, Cox5a, Ndufs7, Ca2, Tuba1b, Atp5mc1, Rpl39, Tpm4, Atp5f1d, Slc29a3, Tagln, Calm2, Ces1c, Eef2, Psat1, Marcks, Anapc5, Mpc1,
Snw1, Hspe1, Khk, Adi1, Cotl1, Slc19a1, Atp5f1a, Pah, Slc7a12, Gc, Pgk1, Dpp4, Ccni, Mpnd, Coa5, Ninj1, Echs1, Pcolce, Snrpb, Calb1, Sub1, Cox18, Slco1a8, Msmo1, Bckdhb,
Col6a3, Tmem256, Mrps23, Gprc5c, Sparc, Psma4, Galnt11, Ldhal1, Cops2, Chd1l, Ndufb5, Arf4, Cox7b, Cd74, Crtap, Entpd4, Lmcd1, Nid2, Pth2r, Rps10, Bsg, Hsbp1, H1f0, Cavin3, Sertad1,
Ppp1cc, Tsc22d3, Furin, Hsd11b2, RGD1561181, Abhd17c, Arf5, Dnaaf9, Cwc27, Spp2, Fahd1, Psma6, Calm3, Zeb1, Rab11a, Tgm2, Csrp1, Sfrp2, Cxcl16, Ackr3, Ehd1, Lage3, Iah1, Tbc1d10a, Cryz,
Ctsd, Tmed7, Cndp1, Ibsp, Igsf11, Lgalsl, Fads1, Cxxc5, Tpcn1, Ncbp1, Prpsap2, Nrep, Anxa5, Timm23, Tceal9, Defb1, Bzw1, Trir, Fgf9, Cxcl12, Dnpep, Manba, Plau, Wbp2, Cnn3,
Nme2, Lamtor1, Btf3, Gucy1b2, Stmn1, Rps11, Rps15, Hspa4, Hpcal1, Sert1, Fos, Aspa, Dusp7, Vapb, Rpl32, Raly, Swi5, C5h1orf210, Adam10, Ren, Fbln5, PTHR1, Psmc1, Crym, Krt7,
Fxyd2, Pttg1ip, Ppp2r1b, Acsl3, Samm50, Comt, S100a4, Tbca, Arl2bp, Erp29, Tsc22d1, Hspbap1, Gpm6a, Apcs, Nnt, Tagln2, Dao, Klf9, Selenow
